CRCGN012_HEPG2_24H:H23
Homo sapiens, Harmonizome dataset Carcinogenome Chemical Perturbation Carcinogenicity Signatures

bisphenol-a 2.47 um perturbation at 24 h in HEPG2 (Carcinogenome)

Set type: small molecule perturbation
Association: gene-small molecule perturbation associations by differential expression of gene following small molecule perturbation
Measurement: gene expression by L1000 assay

Increased expression (22):
INPP4B, NOTCH1, NUDT9, NR1H2, NOSIP, UBQLN2, P4HTM, CSK, CCL2, ADGRG1, PHKG2, LOC122526780, HERC6, EPHA3, CBR3, DDX42, CCNA1, CASP2, E2F8, ST3GAL5, MAP7, RRS1

Decreased expression (16):
- LDHD (lactate dehydrogenase D)
- ST6GALNAC2 (ST6 N-acetylgalactosaminide alpha-2,6-sialyltransferase 2)
- CCNB1 (cyclin B1)
- KDM3A (lysine demethylase 3A)
- CNDP2 (carnosine dipeptidase 2)
- SLC35F2 (solute carrier family 35 member F2)
- CTSD (cathepsin D)
- CCNB2 (cyclin B2)
- ALDH7A1 (aldehyde dehydrogenase 7 family member A1)
- CDC20 (cell division cycle 20)
- HMGCS1 (3-hydroxy-3-methylglutaryl-CoA synthase 1)
- MAPK13 (mitogen-activated protein kinase 13)
- PEG10 (paternally expressed 10)
- ERBB2 (erb-b2 receptor tyrosine kinase 2)
- MACF1 (microtubule actin crosslinking factor 1)
- PLEKHJ1 (pleckstrin homology domain containing J1)
